CRCGN016_MCF10A.TP53.M_24H:D14
Homo sapiens, Harmonizome dataset Carcinogenome Chemical Perturbation Carcinogenicity Signatures

2,4,5-trichlorophenoxyacetic acid 33.66 um perturbation at 24 h in MCF10A.TP53.M (Carcinogenome)

Set type: small molecule perturbation
Association: gene-small molecule perturbation associations by differential expression of gene following small molecule perturbation
Measurement: gene expression by L1000 assay

Increased expression (37):
- ADGRE5 (adhesion G protein-coupled receptor E5)
- PEX11A (peroxisomal biogenesis factor 11 alpha)
- FGFR4 (fibroblast growth factor receptor 4)
- E2F2 (E2F transcription factor 2)
- STIMATE (STIM activating enhancer)
- SLC37A4 (solute carrier family 37 member 4)
- HBA1 (hemoglobin subunit alpha 1)
- PWP2 (PWP2 small subunit processome component)
- GATD3 (glutamine amidotransferase class 1 domain containing 3)
- PFKL (phosphofructokinase, liver type)
- CNRIP1 (cannabinoid receptor interacting protein 1)
- CCDC92 (coiled-coil domain containing 92)
- EML3 (EMAP like 3)
- GET1 (guided entry of tail-anchored proteins factor 1)
- ACAA1 (acetyl-CoA acyltransferase 1)
- INTS3 (integrator complex subunit 3)
- TRAK2 (trafficking kinesin protein 2)
- COMP (cartilage oligomeric matrix protein)
- ACADS (acyl-CoA dehydrogenase short chain)
- UBQLN2 (ubiquilin 2)
- TRAPPC10 (trafficking protein particle complex subunit 10)
- SNX11 (sorting nexin 11)
- SERF1A (small EDRK-rich factor 1A)
- NUDT18 (nudix hydrolase 18)
- HDHD3 (haloacid dehalogenase like hydrolase domain containing 3)
- CASP10 (caspase 10)
- ACTR1B (actin related protein 1B)
- TRPM2 (transient receptor potential cation channel subfamily M member 2)
- LOC124907090 (ankyrin repeat domain-containing protein SOWAHC-like)
- REEP1 (receptor accessory protein 1)
- LAG3 (lymphocyte activating 3)
- RWDD2B (RWD domain containing 2B)
- SLCO1B3 (solute carrier organic anion transporter family member 1B3)
- ATP5IF1 (ATP synthase inhibitory factor subunit 1)
- HBB (hemoglobin subunit beta)
- SH3BP2 (SH3 domain binding protein 2)
- ERI3 (ERI1 exoribonuclease family member 3)

Decreased expression (29):
KRT14, WASHC4, MT1X, MAPK13, MREG, BASP1, SLC27A3, MS4A1, CD81, CCDC86, ABT1, CAVIN3, LYPLA1-TCEA1, FCMR, ITGA2, SLC5A6, REL, GDF15, OSBPL8, CALB2, RUBCNL, ZNF750, CRABP2, NR2F6, HAL,
ABCB11, RARRES2, TBC1D15, CA14
